Organism: Homo sapiens
Source: Enrichr library LINCS L1000 Chem Pert
Set type: genes differentially expressed after treatment with a drug or compound
Resource: https://clue.io/

Up-regulated or higher (44):
CASKIN2, ITGA4, AKAP9, EHD2, HMBS, CIRSR, IMPG1, PVALB, ABCA3, LMAN1, DYNC1LI2, TBC1D1, NR2E3, AHCYL2, ABCB6, ANKRA2, KCNK1, CCNC, ADAM28, AKR7A2, DAPK1, PVR, TMEM131L, ABI2, GZMH,
ECD, PPID, ALG8, KIF18B, KARS1, AKR7A3, BRD3OS, BCL6, ITM2B, MARCKS, HMOX2, FOXD2, WASHC4, ETS2, ACSL5, ARL4C, ZNF365, KPNB1, RBM6

Down-regulated or lower (65):
ABHD2, ADD3, AK2, AKAP13, AKR1C1, AOX1, AP1M2, APC2, APMAP, ARHGAP11A, ARHGAP25, ARHGEF18, ARID5B, ATG14, BEX4, C11orf71, CALM1, CARMIL1, CCL17, CCL18, CD3E, CD7, CDC14A, CDC14B, CDKN1B,
CFLAR, COL4A1, COPS7B, COPS8, DYNLT3, ENPP1, EPB41L1, FER, GATA3, GNG13, GPX3, GRM4, H2BC8, HIP1R, HMCES, HOMER2, IDH3G, IL1B, ITGB5, ITGB6, ITIH4, ITPR1, KLHDC8A, MAP7D3, MMP1,
MTCL1, NALF2, PGM5, PPFIBP2, PSMB10, PTPN21, RFC2, RGS2, SLC19A4P, TBC1D31, TCERG1, TMEM230, TPT1, TRIB1, TSKU

Gene list: CPC002 HA1E 6H-ha-1004-10.0
